# A549 BMS-754807 1ΜM 24H

Organism: Homo sapiens
Source: Enrichr library Sciplex Drug Perturbation Signatures 2025
Set type: genes differentially expressed after treatment with a drug or compound
Resource: https://jaspar.elixir.no/

Up-regulated or higher (500):
OPA3, RYK, TTI2, BICC1, BANP, DYM, TANC2, CAVIN1, RILPL1, DENND1A, UBL4A, PTMA, GRN, EIPR1, SLC9D1, VPS8, SMAD3, FGFR1, BCAP31, IGF1R, ITFG2, RPS29, MAP3K7CL, UCHL1, GIT2,
TNPO1, GRAMD1A, CA12, GIGYF2, IGFBP4, UBTF, FAM117B, KLHL28, PDXK, TFAP2A, LANCL1, ATXN7L1, CEP120, ANXA1, LLGL2, AREG, PHACTR2, IQGAP1, UVRAG, PRKCSH, CAMK2N1, RBM10, UBASH3B, BAIAP2L1, WDFY3,
CELSR1, NAA15, CHD6, RNF103-CHMP3, PTPN2, SYCP2, RERE, SERPINE1, PDS5B, TCF20, AKR1B1, TSPAN5, NDUFS4, CTSB, MYO1B, TRAPPC9, ZNF680, TPCN1, CTSD, STAU2, SEMA3A, PRDX5, NDUFA13, MACF1, SLCO3A1,
RUSC2, ABR, TNFRSF21, CYP24A1, DDX6, SMC5, FBL, CCT5, THSD4, ABTB3, ALDH1A1, UBE2R2, CALR, TBC1D5, RSU1, WWOX, DPYSL2, CENATAC, EIF1, MAVS, TRAM1, PRKAG2, GXYLT1, ACYP2, SUMF1,
R3HCC1L, PLCE1, VPS54, RDX, CLIC1, ATM, TXNRD1, GLG1, MED27, DIS3L, TMEM164, TAF15, KCTD1, STT3A, TNFRSF1A, VCL, SLC38A10, RHBDL3, SNX6, FASN, TRAPPC12, KRT7, NT5C2, PKM, PON3,
TBC1D4, ARHGAP35, PTPRG, MDM4, UBXN4, PCDH9, SYTL2, SRGAP1, DARS1, RABAC1, SEPTIN9, JAKMIP3, PTPN14, PERP, GLYR1, PARN, C1RL, RPL15, CRTAC1, IMMP2L, ZDHHC9, CMIP, MTHFD1L, SFTPA2, UBE2L3,
CDHR3, AKAP9, RDH10, SKI, RICTOR, LPIN1, KAT7, SAE1, PPFIBP2, PPA1, TSC22D1, LRP11, ALDH3B1, CAMK1D, NDUFS5, PFKFB3, SLC39A9, MCM8, SYT12, BORCS5, TEAD1, AGAP1, TFPI2, MYOF, AMBRA1,
VMP1, EPHB2, ANXA4, PIGU, MDM2, PLEKHA7, ENO1, BCL2L1, TUBGCP2, LDAH, CCT3, PAFAH1B1, RPS19, RAI14, PKD1L2, APBA2, RBMS2, CACNA2D1, RPS4X, WDR72, INPP4B, DST, RFK, GPR39, MVP,
GFPT1, VIM, CDK6, AKR1C2, TBC1D14, ABTB2, MYO9A, UBB, NUP62, PDCD7, ROCK2, FGD6, IL6ST, AP1G2, STT3B, RALGDS, CPEB4, CREBBP, ABHD2, NTN4, CLPX, VEZT, RB1CC1, EXT1, RPL12,
VSIG10, EFL1, PARD3, CCNI, ATP10A, UTRN, NAP1L4, ZBTB38, CCDC90B, STX1A, P3H2, RPL30, NUP93, LIMCH1, STK40, RPL13A, PSEN1, TOR1AIP2, KNTC1, VPS41, SFPQ, SEPTIN10, RFX3, DOC2A, NHS,
ELMOD3, DSCAML1, AIMP2, KPNB1, KRT18, ABI2, ZFHX3, ROCK1, PSMD3, SRPK2, NBR1, KDM4B, UBE2I, KDELR1, GNB1, NLN, CCND3, PPP2R3A, RTN3, BMPR2, EIF3K, FBXW8, SMYD3, MAML3, NRIP1,
ITGB5, SLC38A6, HDAC7, CNNM2, ARHGAP24, MSN, ELF3, KRT81, BCAS4, THADA, DHRS7, MBNL1, SNX5, HNRNPR, PRRC2C, GPRC5A, CLU, XPR1, MZT2A, RHOA, PTPRM, HADHA, SYNE2, YARS2, SETBP1,
RHOQ, TRUB2, ADAM10, CLIP1, HDAC5, GATA3, IRAK1, PTBP3, VCP, CUEDC1, PBX1, RPLP1, CCNT1, PLCH1, ADAM9, SLC25A17, NCOA3, CUEDC2, TTC19, TMEM65, TLN2, ACO1, CEP128, AVL9, CPEB3,
PLCXD3, H3-3B, KIF3C, SMURF2, ORAI2, ZCCHC10, HMGCS1, ECE1, GPR135, APP, BOD1L1, PPP1R9A, FLNA, INVS, CD151, HNF1B, RARG, CD99L2, NFIB, SRSF11, KYNU, JHY, KLHL8, PABPC1, ACTN4,
RPS2, ZXDC, ABHD12, RNF19A, EXOSC1, RPL29, GIPC1, URM1, FBXW11, ADSS2, MBOAT7, SET, ELOF1, SQSTM1, ZNF518A, SYNRG, LIN7A, CTSL, PIK3CA, NQO1, NF1, COL4A2, MRPS34, SLC25A43, ITGA3,
WWTR1, ZNF292, CAPN2, ANKFY1, ATRX, SNX29, H4C3, ERC2, ASXL1, SOS1, ATAD2, AHNAK2, KATNIP, MYH10, NMT1, IQSEC2, HACL2, GSPT1, TRIM37, AKT3, SVEP1, THEM4, NRG1, FANCL, TPT1,
TAF3, PAPPA, YAF2, LOC112694756, SUSD1, SEMA3C, CENPP, TNS3, ERCC6L2, TMEM51, LSM14A, PARP16, CARMIL1, LITAF, RACK1, RPSA, APBB2, ALDH3A1, MUSK, BICD1, CAMK2D, CYTH3, EXOC6B, EPB41, PTPRJ,
STIL, RPLP0, AK8, GPC6, RPS17, FAF1, MYL6, DGLUCY, TEX2, SPIDR, PPCDC, HERC1, VPS29, NR3C1, TOP6BL, HDGFL3, RPS16, UBE2H, BACE2, SLC17A5, MRTFA, STAT1, APPBP2, TGFBI, CLTC,
CDKL5, GNPTAB, TM9SF2, DNM1, TPP2, AKAP12, GBE1, THSD7A, MAML2, TGOLN2, RPL37A, PAWR, KDM4C, PTMS, AAGAB, POLR1A, IGF2BP3, CCT2, MYO1E, AOPEP, KRT8, NEK9, MAPKAP1, ZNF644, GMCL1,
SLC7A11, PPDPF, MBD4, ABHD3, PFN1, MYEOV, TMEM243, TKT, TACC1, SCD, CSTPP1, ARHGAP5, FBXL18, MEGF9, TANGO6, PTGES2, EXOC4, TLE1, WWP1, SNX9, KAT5, MBD5, SUMF2, ACTG1, FDFT1

Down-regulated or lower (500):
AATF, ABCC2, ABCC3, ABHD17C, ABI1, ACACA, ADCY9, ADGRV1, ADNP, AFAP1, AGFG1, AGPS, AGR2, AHCYL1, AK3, AKAP13, AKR1B10, AKR1C1, AKR1C3, ANAPC5, ANK3, ANKRD17, ANXA13, ANXA2, AP3B1,
APIP, APPL2, AREL1, ARHGAP11B, ARHGAP26, ARHGDIA, ARID2, ARID4B, ARL15, ARL6IP1, ASAP1, ASCC1, ASPH, ATE1, ATF7IP, ATP2A2, ATP2B1, ATXN2, AVPI1, BASP1, BAZ2B, BIRC6, BLM, BLTP3B, BLVRB,
BMPR1B, BRCA2, BRD4, BRI3BP, BRWD1, BSG, BTBD7, C2CD5, CACNA1D, CALM2, CALU, CAPRIN1, CCDC138, CCDC68, CCDC88A, CCDC91, CCDC92, CCND1, CCT4, CD109, CD9, CDC42BPA, CDC42BPB, CDK5RAP1, CEACAM6,
CEP95, CFH, CHKA, CLASP1, CLINT1, CLIP2, CMSS1, CNOT10, CNTN1, CNTNAP3B, COA1, COG5, COL4A5, COMMD1, COP1, COX7A2, CP, CPLX2, CRIM1, CRY1, CSE1L, CSGALNACT1, CSNK1A1, CSNK2A2, CTBP2,
CUL1, CUL2, CUX1, CYRIB, CYSTM1, DCP1A, DDAH1, DDX52, DEK, DENND4A, DENND5B, DGKD, DHX8, DIAPH2, DLGAP3, DLGAP4, DNAAF9, DNAJC2, DROSHA, DTNB, DZIP1, ECT2, EFNA5, EHBP1, EIF2AK2,
EIF2AK3, EIF2AK4, EIF5AL1, ELF2, ELL2, ELP3, EML4, ENAH, EPAS1, EPB41L1, EPHX1, ERBIN, ERCC1, EREG, FA2H, FAM107B, FAM114A1, FAM133B, FAM13B, FAM168B, FARP2, FAT1, FBXW2, FCGBP, FGA,
FGB, FGG, FHIT, FN1, FNDC3A, FNDC3B, FOSL1, FOXK1, FTH1, FTL, G3BP1, GABRB3, GALNT15, GGA2, GGT7, GLIS3, GNPDA1, GOLGA4, GOLM1, GPBP1L1, GPCPD1, GPRIN3, GRAMD1B, GSR, GTPBP4,
H1-10, HACD3, HDGF, HEATR5B, HECTD4, HERC2, HNRNPA2B1, HNRNPC, HNRNPH1, HNRNPL, HOMER2, HSDL2, HSP90B1, HSPD1, IARS1, ICE2, IGF2BP1, IGFBP3, IL1R1, IPO9, IQGAP2, IRS2, ITCH, ITFG1, KATNBL1,
KCNT2, KCTD20, KDM2A, KDM3B, KIF13A, KIF18B, KLF5, KLHL5, KMT2C, KMT5B, KPNA4, LAMB1, LARGE1, LARP1, LARP4B, LBR, LDHB, LGALS12, LGR4, LIN52, LIN9, LMBR1, LMNA, LONP2, LPGAT1,
LRMDA, LRP10, LRP6, LRPPRC, LRRFIP1, LUC7L, MACROD2, MAP1B, MAP3K13, MAPK6, MAPK8, MBTPS2, MCU, MED13, MED13L, MGAT5, MIA2, MIS18BP1, MKI67, MLEC, MLLT3, MORF4L1, MORF4L2, MRPS35, MSI2,
MSRB3, MTA3, MTCL2, MTDH, MTUS1, MUC5AC, MUC5B, MYO19, NAA35, NBAS, NBEA, NCAPD2, NCKAP5, NCOR1, NFAT5, NFIA, NINL, NOLC1, NOSTRIN, NR1D2, NR4A1, NRCAM, NRP1, NSA2, NUCKS1,
NUFIP2, NUMB, NUP107, NUP88, OAZ1, OGA, OGDH, OSBPL10, P3H4, P4HB, PACSIN2, PAFAH1B2, PALS2, PCBD2, PCBP2, PCDHB16, PCSK5, PCSK6, PCYOX1, PDE10A, PDE3A, PDE4D, PDE7B, PDE8A, PDIA3,
PDIA4, PDIA6, PECR, PFKP, PHGDH, PIK3C2A, PIR, PLAA, PLAAT3, PLD3, PLEKHA1, PLEKHH2, PM20D1, PMEPA1, PMS1, POFUT4, POLA1, POLR2A, POLR3A, PON2, PPARG, PPHLN1, PPIB, PPP2R5C, PPP3CA,
PPP4R3A, PRC1, PRELID2, PSD3, PSMB5, PTGR1, PTK2, PTPN12, PUM2, RAB10, RAB11FIP1, RAB3GAP2, RAP1GAP2, RAPH1, RARRES1, RASAL2, RBBP8, RBFOX3, RBM14-RBM4, RBM33, RBM47, RBM6, RBPMS, RCN1, REV3L,
RHOBTB1, RHPN2, RIC1, RIOK3, RNASE1, RNASEH1, RNF145, RNF34, RNPS1, RPH3AL, RPL38, RPS7, RPS8, RRAS2, RRBP1, RREB1, RTN4, SAMD4B, SBF2, SCFD2, SEC13, SEC23A, SERINC5, SERPINA2, SETD5,
SHANK2, SHLD2, SHTN1, SIN3A, SIPA1L1, SKIL, SLA2, SLC12A2, SLC25A2, SLC2A3, SLC38A1, SLC38A2, SLC38A9, SLC39A11, SLC3A2, SLC4A4, SLC7A5, SLC7A7, SLC9A7, SLF1, SLF2, SLMAP, SLTM, SND1, SNRPB,
SNX14, SPAG9, SPATS2, SPIRE1, SPTBN1, SPTLC2, SRP54, SRRM2, SRSF10, SSH1, SSR2, SSX2IP, ST6GAL2, ST8SIA4, STAG2, STAT3, STIM2, STK38L, STXBP4, SUZ12, TAF2, TAOK1, TASP1, TAX1BP1, TBC1D8,
TBCE, TBK1, TBL1XR1, TCF12, TET3, TFCP2, TFPI, THRB, TJP1, TLK1, TM4SF20, TM4SF4, TMBIM6, TMEM230, TMEM41B, TMTC2, TNFRSF10B, TNRC18, TPD52, TPM1, TPM4, TPR, TPX2, TRA2A, TRAK1,
TRIM44, TRIM9, TRPM7, TSEN2, TSG101, TTC28, TTC3, TTLL6, TUBB, TUBD1, UBE2D2, UBE2G1, UBE3C, UBXN2A, UGGT1, UHRF2, UNC13B, UPF2, USP32, USP34, USP36, USP48, USP54, USP9X, UTP20,
VAPA, VAV3, VKORC1L1, VPS13A, VPS53, VRK2, WAC, WDFY2, WDR20, WDR73, WWC1, XIAP, XPO1, XRCC5, XRN2, YARS1, ZC3HAV1, ZFR, ZMYM4, ZNF106, ZNF207, ZNF33A, ZNF638, ZNF652, ZSWIM6
